# AE-36-GL26_0.1uM

Organism: Homo sapiens
Source: Harmonizome dataset NIBR DRUG-seq U2OS MoA Box Gene Expression Profiles
Set type: drug perturbation
Association: gene-drug perturbation associations by differential expression of gene following drug perturbation
Measurement: gene expression by RNA-seq

Dose=0.1uM, 2-(2,6-dichlorophenyl)-1H-indole-6-carboxylic acid quinolin-2-ylamide (Novartis, 66965677)

Increased expression (5):
- THOC6 (THO complex subunit 6)
- MYL2 (myosin light chain 2)
- NDUFAF8 (NADH:ubiquinone oxidoreductase complex assembly factor 8)
- GSTP1 (glutathione S-transferase pi 1)
- CCT5 (chaperonin containing TCP1 subunit 5)

Decreased expression (1):
- RABEPK (Rab9 effector protein with kelch motifs)

Link: https://pubchem.ncbi.nlm.nih.gov/compound/66965677
